Organism: Homo sapiens
Source: Enrichr library L1000 Kinase and GPCR Perturbations
Set type: genes differentially expressed after knockdown, knockout, mutation or overexpression of the named gene
Resource: https://clue.io/

Up-regulated or higher (300):
ABCD2, ABRAXAS2, ACTB, ADAM2, ADAM3A, AFF4, AGBL3, AHCTF1, AKAP13, AKIRIN2-AS1, ALOXE3, AMELX, ANKLE2, ANKRD7, ANKS1B, AOC2, AP4E1, APEX1, APOOL, ARFGAP1, ARFGEF2, ARHGEF15, ARHGEF2, ASCC1, ASIC3,
ATG4B, B3GALT1, BAIAP2L2, BBIP1, BBS7, BEST1, BLTP3B, BPESC1, BRD4, BTBD7, BTC, C2orf42, CACFD1, CAPN10, CARD14, CCDC144A, CCDC186, CCDC93, CCNJ, CCT6B, CDH20, CDH9, CDK17, CEP290, CEP63,
CFAP68, CGA, CHML, CHRNE, CLCA3P, CMKLR2, CNTN5, COX4I1, COX5B, CREBBP, CRX, CT62, CTAGE11P, CTC1, CUL4A, CYP19A1, CYSLTR1, DDX27, DLGAP1, DLX4, DMRT1, DOCK3, DOCK5, DRD1, DUSP9,
DYM, EDA, EDRF1, EEA1, EIF3B, ELL, ENTREP2, EP300, EVI5, FBXO4, FCGR1A, FEM1B, FKRP, FLJ11292, FOXD2, FOXD3, FRMPD4, FSTL4, FTL, GAD2, GAK, GARNL3, GDF15, GH2, GJA9,
GLRA3, GLRX3, GNRH1, GP6, GPR107, GPR135, GPR85, GPX4, GSG1, H1-5, H2AC15, H2AC16, H2BC11, H2BC17, H2BC3, H3C7, H4C1, H4C2, HACL2, HERC4, HEXA-AS1, HIC2, HLA-DRB4, HNRNPA2B1, HRH4,
HSP90AA1, HSPA1L, HTR1D, HTR2C, HYAL4, IFNA2, IL26, IMPG1, INHA, INPP4A, IP6K2, ITGB1, KCMF1, KCNJ4, KCNV1, KCNV2, KIAA0087, KIAA0408, KLHL2, KNL1, KPNA1, KRT18, KRT33B, KRTAP4-7, KRTAP9-9,
LCOR, LDHAL6B, LGALS14, LINC00588, LINC00837, LOC100127886, LOC100130354, LOC100287483, LOC100505960, LOC1720, LOC51145, LOC57399, LRP2BP, LRTM1, MAGEA8, MAGOH2P, MARCHF5, MAU2, MBOAT7, MCF2L2, MEAK7, MGC13053, MLL4, MMS19, MORC1,
MRPS18C, MTMR7, MTRF1L, MTUS2, MYEF2, N4BP2L2-IT2, NDUFAF5, NME1, NPHP1, NPY2R, NR2C2, NR2E1, NR2F6, NRDE2, NRIP2, OLAH, OR2F2, OR7C1, OR7E87P, OSBPL2, OVOL1, PAQR5, PCDH11X, PCDH11Y, PCID2,
PCNX1, PDGFB, PDPK1, PGGT1B, PHLDA3, PI4K2A, PKD2L2, PLPP1, PNLIPRP2, POLR1F, POLR2A, PPARD, PPEF2, PPIP5K1, PRDM10, PRMT8, PSG1, PSMA5, PTH, PYGO1, RAB9BP1, RAD21L1, RARS2, RAVER2, RBM19,
RBM26, REXO4, RFPL1S, RGS7, RHEB, RNF32, ROS1, RPA4, RPL10A, RPL29, RPL35, SAP30BP, SBNO1, SBSPON, SCN11A, SENP3, SKIL, SLC13A1, SLC25A31, SLC35F5, SLC38A7, SLC3A2, SLC4A10, SLC4A5, SLC66A3,
SLC6A6, SLCO1C1, SLIT3, SMAD6, SNAI1, SNAPC5, SNRNP200, SOCS7, SQSTM1, SRC, SRPK2, SSTR2, SSUH2, SUGP1, SUPT20H, SYCE1L, TACR1, TAS2R7, TEX12, THAP9, TIGD6, TLL1, TPI1, TRMO, TRPC3,
TRPC5, TSPAN2, UBAP1, UBR4, UCN, UPF1, UPF3B, USP36, USP46, VCPIP1, VEZT, VHL, VPS53, YTHDC1, ZFX, ZNF225, ZNF324, ZNF335, ZNF407, ZNF41, ZNF460, ZNF471, ZNF674, ZNF780B, ZZEF1

Down-regulated or lower (300):
OR7E19P, CHRNA2, TDRKH, ABCC8, GFM1, DCAF13, PRY, PTPN6, E2F2, ETV3, TFDP3, CASR, CEP250, ACOT11, BBLN, ACTR6, TNFRSF13B, FLJ20712, ACBD4, EEF2, DNAH6, ZNF528, CHRNB3, MROH7, MRE11,
APAF1, TNS1, PKLR, B3GNT4, RGS6, FLJ11710, IFT38, ASIC4, GHRHR, RHAG, ARHGEF12, HFE, RPL8, AGFG2, DTNB, TUBB1, PRKACA, RPS8, BMP10, MMP16, CASP10, FRS3, DCLK2, PPIEL, TAL1,
CDK3, S1PR2, HNRNPA1, PATZ1, F2RL3, OR2S2, GSTT4, ZFP64, LYZL6, BTN3A1, PPP1CC, PKM, LLGL1, INSL5, TAF1, OXA1L, OR1F2P, ZNF696, RPL13A, PROP1, SLC19A4P, TPSD1, PRO2012, KYAT1, RPL7,
SLC5A5, SLC1A7, CEP41, RDH8, KRT83, MED25, CCKAR, OR10H1, DNAH9, DECR1, KLHL35, CFAP410, ZNF835, OR1F1, IL12RB1, TMED10, ADRA1A, LOC145678, APPL1, MRPS2, DOC2B, FGF6, CXCR6, GJA8, FANCF,
KLF17P1, NPAP1, PKD1L1-AS1, HTR5A, MAPK11, GLI2, PHKG1, NCR1, LMX1B, LOC80054, AVPR1B, CEMP1, DAO, DNASE2, MTMR8, PGAP2, MASP1, PUS7L, SPACA1, AVPR1A, GPR12, SIRT6, GRM6, SETDB1, SLC22A7,
MYT1, SLC34A1, DNAJC4, MAML3, ZNF324B, HNF4A, THRA, LOC100130331, DICER1, ADAM20, KRT9, CCDC28B, SCP2, SLC25A30, GSTCD, CDC5L, CCDC106, TMSB4Y, BCL9, CFAP46, HCG9, IL22, CPNE3, VENTX, CHRNA4,
UBE2D4, GLP1R, F11, TMPRSS5, ADH5, RHO, SHOX, IFITM3, FBXO40, GPT, BCKDHB, NPY4R, OR7C2, PRPF4, IL21, CFAP74, RPL23, OR52A1, TUBA8, APBB1IP, DNAJC16, ERP29, ALX3, SPINT3, PRDX2,
ADAM19, EMX1, TPT1, KMT2D, PSPN, SNX27, CCDC33, HOXB8, CHRNB2, PCYT1B, KIF26B, CD3G, SLC25A3, UBOX5, CFAP70, FETUB, TAAR5, CHRNG, RPS25, GUCA1B, SKAP1, KLHL1, PLAAT2, RBBP4, UBAC1,
INO80D, PPARA, PRRG3, ZNF221, PHAF1, CLDN14, MECR, GVINP1, TSPY1, CIITA, IGHG1, DHRS12, MASP2, ZNF639, SLC28A1, APOL5, PDX1, SLC16A8, OPRL1, MAP3K12, IGSF9B, VPS45, HAAO, SPAG8, SLC52A1,
PAPOLG, TRGV5, OSGEPL1, ST7L, PARVB, PKD2L1, IL12A, DRICH1, UBA52, GNAS, UCP3, CYP2D6, SIRT3, TACR3, NFIX, WDTC1, NOS1, LRRC42, IGSF6, ACSBG1, MACROD1, NOVA2, EIF3E, HLA-DOA, CCNK,
TRAPPC9, MFF, MYO3A, ONECUT1, ZMYM4, ZNF154, CA1, HAP1, PRDM11, FAM162A, PFDN5, PIWIL2, CADM4, KCNA10, SCAND2P, SLC5A2, GNPTAB, TNR, GRIP2, NR6A1, ATXN8OS, CR2, LEMD3, GCDH, RPL11,
APC2, CHST8, NPAT, LAP3, OR1D2, INTS5, TMCO1, FRAS1, MTNR1B, KRT84, LOC100505870, MSI1, MT4, LIMD1, TTC38, SPDEF, LIM2, APBA1, SMIM2, HOXC8, TAPBPL, GPR75, IL36A, HAUS5, FGF23

Set: PLK1 knockdown 96h MCF7
